Gene set: Calcitriol-0.04 mg/kg in CMC-Rat-Kidney-5d
Species: Rattus norvegicus
Database: Enrichr library DrugMatrix
Set type: genes differentially expressed in rat or human cells and tissues after a compound
Resource: https://ntp.niehs.nih.gov/drugmatrix/

Up-regulated or higher (317):
Aadat, Abhd8, Abi1, Acaa2, Acsl4, Adamts1, Adamtsl4, Adh1c, Adss2, Akr1a1, Alb, Anxa1, Anxa5, Apoa2, Apoc1, Arf4, Asic3, Atp1b1, Atp5mc3, Atp6v1a, Atp6v1c1, Baat, Bsg, Btf3, Btg2,
C17h6orf62-ps1, C1qb, C1qc, Ca2, Calb1, Calm3, Calml4, Capg, Cavin3, Ccdc47, Ccl6, Cd44, Cd53, Cd63, Cd74, Cdc42, Cdc50a, Cdh1, Cdkn1a, Cdkn1c, Ceacam9, Cebpd, Cib1, Clp1, Cltc,
Clu, Cnn3, Coa5, Col4a1, Col4a5, Col6a1, Col6a3, Comt, Coprs, Cotl1, Cp, Cpne3, Cr1l, Crb3, Cryz, Cstb, Ctla2a, Ctsd, Ctsl, Cxcl10, Cxcl11, Cxxc5, Cyb5a, Dab2ip, Dcn,
Ddx6, Dusp2, Dusp7, Dync1i2, Eef1b2, Eef1g, Ehhadh, Eif3g, Eif5, Emc3, Epcam, Etf1, Etnk1, F5, Fbxw11, Fkbp5, Fth1, Furin, Gadd45a, Galnt2, Gclc, Gda, Gdf15, Gdi2, Ghdc,
Glmp, Glul, Gnb1, Gnpnat1, Gpnmb, Gpx2, Grn, Gsta3, Gstt3, Hao2, Havcr1, Herpud1, HIST1H4B, Hmga2, Hmgn1, Hmgn3, Hnrnpa1, Hnrnpk, Hnrnpm, Hp, Hprt1, Ifngr1, Irf7, Itm2c, Itpa,
Itprid2, Ivns1abp, Katnbl1, Kcna2, Kctd1, Klf6, Klf9, Pnp, Kmo, Kti12, Lcn2, Ldha, Ldhal1, Lgals3, Lgals3bp, Lig1, LOC120101643, LOC685548, Ltbp4, Lypla2, Lyplal1, Lyz2, Manba, Map2k1, Map3k12,
Mat2b, Mgll, Mgp, Minpp1, Mrfap1, Mrpl43, Mrpl52, Mrps12, Mrps5, Mtmr11, Myh9, Nap1l1, Nap1l4, Ndel1, Nedd4, Nfe2l2, Nid2, Nit1, Nme3, Npc2, Npm1, Oas1k, Ostf1, Pah, Palm2akap2,
Pbld1, Pcbp1, Pecr, Perp, Pgap6, Phb2, Plac8, Plod2, Pnpla2, Pnrc1, Pon2, Ppfia4, Prdx1, Prpsap2, Psat1, Psma1, Psma2, Psma4, Psma6, Psmd2, Psme1, Psme2, Ptcd3, Ptpn11, Pts,
Pttg1ip, Rab11a, Rab11fip5, Rab17, Rapgef5, Rarres2, Rbbp7, Rbp1, Rbpms, RGD1561181, Rheb, Rhoc, Rin2, Rita1, Rnf10, Rpl10, Rpl10a, Rpl12, Rpl21, Rpl23, Rpl32, Rpl39, Rpl6, Rps11, Rps15,
Rps19, Rps20, Rps3a, Rps6, Rps8, Rpsa, Rraga, Rrp7a, RT1-Da, RT1-DMb, Sar1b, Sdcbp, Sec11a, Septin2, Serpina3n, Serpini2, Sf3b2, Sfr1, Sft2d1, Sft2d2, Shisa5, Shmt2, Slc22a1, Slc22a18, Slc34a2,
Slc4a4, Slc6a18, Slc7a9, Smim14, Smtnl2, Snrpel1, Snw1, Snx5, Sorbs1, Sparc, Spp1, Spsb1, Sptbn1, Ssr2, Stat3, Stmn1, Sulf2, Sult1c2a, Dst, Sumo3, Sypl1, Tacr1, Tagln2, Taldo1, Tcp1,
Tgoln2, Thada, Tln2, Tmed10, Tmed9, Tmem176a, Tmem252, Tmem43, Tmem50a, Tnc, Tnfrsf12a, Tns1, Tpm4, Tprg1l, Tpt1, Trappc1, Trim28, Trnt1, Tsc22d1, Tsc22d4, Tsen34, Tspan8, Tubb4b, Txn1, Txnip,
Ube2b, Ube2j2, Ugdh, Uhrf2, Use1, Vamp4, Vdac2, Vim, Vmp1, Vps51, Wdr1, Wdr83os, Wfdc2, Wls, Ybx1, Ybx3, Zeb1

Down-regulated or lower (283):
Abca2 Abcb10 Abhd14a Acadm Acads Acadvl Acat1 Acox1 Acsm2 Acss2 Acy1 Agpat1 Ahcy Ak3 Akr7a3 Alas2 Amacr Ankrd13c Anpep Apcs Apoo Aspg Atp5f1a Atp5f1c Atp5f1d
Atp5mc1 Atp5mc2 Atp5pb Atp5po Atp6v1h Babam2 Bckdhb Bckdk Bkgd Bola1 Bpnt1 Bri3 Camk2n1 Cbs Cdip1 Cdo1 Ces1c Chchd3 Chchd4 Chd1l Chst10 Cidea Cisd3 Cltrn Cmbl
Cope Cops2 Cops6 Cox5a Cox7b Crat Creg1 Crtap Cryab Crym Csad Ctbp1 Cth Cxcl12 Cycs Cyp2e1 Dcxr Ddc Defb1 Dgkg Dhrs11 Dhtkd1 Dio1 Dmgdh Dpp4
Dpp7 Dpys Dus1l Dusp3 Echs1 Eci3 Eef2 Egf Enpep Ephx1 Ephx2 Ermp1 Esd Espn Fah Fahd1 Fahd2a Fam20c Fbln5 Fbp1 Fmc1 Fmo1 Fmo3 Fn3k Fuom
Fxyd2 G6pc1 Gabarap Galnt11 Gamt Gatm Gbe1 Gclm Ggh Glod5 Glyr1 Gng13 Gnmt Gprc5c Gpx3 Grhpr Gstp1 Gucy1b2 H1f0 Hacl1 Hnmt Hoga1 Hrg Hsd11b2 Hspa4
Hspa5 Hspe1 Ibsp Id2 Idh3g Immt Inmt Ip6k1 Isoc2b Ivd Kctd6 Kgd4 Khk Kiaa1191 Kifc1 Klk1b3 Krt7 Lactb2 Lamp1 Ldhb Ldhd Lhpp LOC103690178 LOC302085 LOC690109
Lrp2 Lrpap1 Lypla1 Macrod1 Mavs Mccc1 Mcrip2 Mdh2 Me1 Micos10 Mif Mpc1 Mpst Mrpl15 Mrpl16 Mrpl28 Mrps23 Mrps7 Msrb1 Mtarc2 Ncbp1 Ndfip1 Ndrg1 Ndufa5 Ndufb10
Ndufb5 Ndufb7 Ndufb8 Ndufs7 Ndufv2 Nherf1 Nit2 Nlgn2 Nme2 Nnt Nptn Nrep Nudt4 Odc1 Oplah Osgin1 Pabir1 Pcca Pccb Pdia3 Pdk2 Pet100 Pgam1 Pgk1 Pitpnb
Pklr Pmpca Pop5 Ppp1r1a Ppp1r1b Prdx2 Prodh2 Prph Prss8 Psmb7 Psmc5 Psmd12 Pth2r PTHR1 Pyroxd2 Rab29 Ranbp1 Rap1gap Rbis RGD1564906 RGD1565889 Rhcg Rida Rnf19a Rps10
Rsl1d1 Rtl8a S100a1 S100a4 Samm50 Sccpdh Scnm1 Sdc2 Sdhb Sdhd Selenbp1 Selenop Sephs1 Sephs2 Sgta Slc19a1 Slc22a12 Slc22a2 Slc25a10 Slc25a30 Slc27a2 Slc37a4 Slc38a3 Slc3a1 Slc6a8
Slc7a12 Slco1a1 Smad5 Snx6 Sod1 Sostdc1 Spp2 Srrm2 Srsf5 Stard10 Swi5 Tff3 Thap4 Thnsl2 Timm13 Tmbim6 Tmem14c Tmem183a Tmem256 Tmem50b Tmlhe Tst Txndc15 Ucp1 Ugp2
Umod Upb1 Uqcc2 Uqcrh Urod Vegfa Wdr12 Xylb
